Perturb_14300_OE_MAGEA11_SRP216417
Homo sapiens, Harmonizome dataset PerturbAtlas Signatures of Differentially Expressed Genes for Gene Perturbations

OE perturbation targeting MAGEA11 in OV56 (Xenograft tumor) cell line (Study accession: SRP216417) (PerturbAtlas)

Set type: gene perturbation
Association: gene-gene perturbation associations by differential expression of gene A following perturbation of gene B
Measurement: gene expression by RNA-seq

Increased expression (7):
GRPR, ST3GAL6, ZNF814, CCNH, PCED1B, ALDH1A2, FN1

Decreased expression (12):
- YIF1B (Yip1 interacting factor homolog B, membrane trafficking protein)
- SNX17 (sorting nexin 17)
- DZIP1 (DAZ interacting zinc finger protein 1)
- MARCHF7 (membrane associated ring-CH-type finger 7)
- BAG2 (BAG cochaperone 2)
- PPP2R5D (protein phosphatase 2 regulatory subunit B'delta)
- NDRG1 (N-myc downstream regulated 1)
- NME7 (NME/NM23 family member 7)
- TREH (trehalase)
- RELL1 (RELT like 1)
- KLF11 (KLF transcription factor 11)
- RAB23 (RAB23, member RAS oncogene family)
